Gene list: isoniazid-7197
Species: Homo sapiens
Database: Harmonizome dataset CMAP Signatures of Differentially Expressed Genes for Small Molecules
Set type: small molecule perturbation
Association: gene-small molecule associations by differential expression of gene following small molecule perturbation
Measurement: gene expression by microarray

Increased expression (100):
- ERAP1 (endoplasmic reticulum aminopeptidase 1)
- PMS2P3 (PMS1 homolog 2, mismatch repair system component pseudogene 3)
- DDX52 (DExD-box helicase 52)
- H2BC4 (H2B clustered histone 4)
- MBNL3 (muscleblind like splicing regulator 3)
- EEF1D (eukaryotic translation elongation factor 1 delta)
- UTP18 (UTP18 small subunit processome component)
- NCKAP1 (NCK associated protein 1)
- QKI (QKI, KH domain containing RNA binding)
- SPSB3 (splA/ryanodine receptor domain and SOCS box containing 3)
- C10orf88 (chromosome 10 open reading frame 88)
- TREX1 (three prime repair exonuclease 1)
- PCDH9 (protocadherin 9)
- CLASP2 (cytoplasmic linker associated protein 2)
- CSE1L (chromosome segregation 1 like)
- CTNS (cystinosin, lysosomal cystine transporter)
- CEP290 (centrosomal protein 290)
- TSR1 (TSR1 ribosome maturation factor)
- SERPINE2 (serpin family E member 2)
- DICER1 (dicer 1, ribonuclease III)
- CD44 (CD44 molecule (IN blood group))
- DSCAM (DS cell adhesion molecule)
- LIG4 (DNA ligase 4)
- SPTLC2 (serine palmitoyltransferase long chain base subunit 2)
- SLC6A14 (solute carrier family 6 member 14)
- PMCH (pro-melanin concentrating hormone)
- LIN7A (lin-7 cell polarity scaffold A)
- ANKRD12 (ankyrin repeat domain 12)
- PDCD2 (programmed cell death 2)
- APLP2 (amyloid beta precursor like protein 2)
- CLN6 (CLN6 transmembrane ER protein)
- ZNF273 (zinc finger protein 273)
- INTS6 (integrator complex subunit 6)
- PRRC2C (proline rich coiled-coil 2C)
- HDGFL3 (HDGF like 3)
- MLLT10 (MLLT10 histone lysine methyltransferase DOT1L cofactor)
- BRF2 (BRF2 general transcription factor IIIB subunit)
- EIF5B (eukaryotic translation initiation factor 5B)
- MARS1 (methionyl-tRNA synthetase 1)
- CASP9 (caspase 9)
- L2HGDH (L-2-hydroxyglutarate dehydrogenase)
- SEMA6A (semaphorin 6A)
- RFTN1 (raftlin, lipid raft linker 1)
- RPLP2 (ribosomal protein lateral stalk subunit P2)
- SUV39H2 (SUV39H2 histone lysine methyltransferase)
- KCNMA1 (potassium calcium-activated channel subfamily M alpha 1)
- PGK1 (phosphoglycerate kinase 1)
- RGS2 (regulator of G protein signaling 2)
- PRDX2 (peroxiredoxin 2)
- PPP4R3A (protein phosphatase 4 regulatory subunit 3A)
- RAB2A (RAB2A, member RAS oncogene family)
- ZNF675 (zinc finger protein 675)
- MED14 (mediator complex subunit 14)
- RHOQ (ras homolog family member Q)
- FDX1 (ferredoxin 1)
- NDST2 (N-deacetylase and N-sulfotransferase 2)
- TMOD1 (tropomodulin 1)
- TXN (thioredoxin)
- ALOX12 (arachidonate 12-lipoxygenase, 12S type)
- LSM4 (LSM4 homolog, U6 small nuclear RNA and mRNA degradation associated)
- DNAJB12 (DnaJ heat shock protein family (Hsp40) member B12)
- POM121L2 (POM121 transmembrane nucleoporin like 2)
- ESR1 (estrogen receptor 1)
- GSTCD (glutathione S-transferase C-terminal domain containing)
- STK4 (serine/threonine kinase 4)
- EGFR (epidermal growth factor receptor)
- ADAM10 (ADAM metallopeptidase domain 10)
- EEF1E1 (eukaryotic translation elongation factor 1 epsilon 1)
- OSGIN2 (oxidative stress induced growth inhibitor family member 2)
- WLS (Wnt ligand secretion mediator)
- B9D1 (B9 domain containing 1)
- KIF25-AS1 (KIF25 antisense RNA 1)
- MBNL2 (muscleblind like splicing regulator 2)
- SLC39A9 (solute carrier family 39 member 9)
- HSP90B1 (heat shock protein 90 beta family member 1)
- PSPH (phosphoserine phosphatase)
- DHX29 (DExH-box helicase 29)
- BMP2K (BMP2 inducible kinase)
- NR3C1 (nuclear receptor subfamily 3 group C member 1)
- DXO (decapping exoribonuclease)
- SCUBE2 (signal peptide, CUB domain and EGF like domain containing 2)
- STBD1 (starch binding domain 1)
- CLCN5 (Cl-/H+ antiporter 5)
- CCPG1 (cell cycle progression 1)
- PLPBP (pyridoxal phosphate binding protein)
- TFG (trafficking from ER to golgi regulator)
- NUCKS1 (nuclear casein kinase and cyclin dependent kinase substrate 1)
- RPAIN (RPA interacting protein)
- SEMA4D (semaphorin 4D)
- TNFRSF10B (TNF receptor superfamily member 10b)
- PRKCE (protein kinase C epsilon)
- RCAN1 (regulator of calcineurin 1)
- ZNF573 (zinc finger protein 573)
- FBLN1 (fibulin 1)
- VDAC3 (voltage dependent anion channel 3)
- AQP3 (aquaporin 3 (Gill blood group))
- SP100 (SP100 nuclear body protein)
- STARD5 (StAR related lipid transfer domain containing 5)
- SNAPC2 (small nuclear RNA activating complex polypeptide 2)
- OSGEPL1 (O-sialoglycoprotein endopeptidase like 1)

Decreased expression (97):
ABCC2, ABHD17B, ADGRE5, ALG12, ALPK1, ARHGEF1, ARSB, ASB9, ASPHD1, BCAS1, BTBD2, C1orf159, CCDC9, CDADC1, CFAP69, CHKB, CIC, CILK1, CLDN15, CLSPN, CNGB3, DHX35, DNM1, DNMT3A, DZANK1,
EHMT1, EIF5A2, ELOA2, FKBP10, FPGS, GABRA2, GNL1, GSTA4, GTF3C5, GUCY1B2, H2BC17, IFT70A, IGFBP6, IL15RA, IL4R, JMJD4, KCNF1, KIAA0319L, KRI1, KRT31, LHX1, LOC390998, MAP1S, MBTD1, MITF,
MMP9, MTCL1, NDRG1, NFS1, PADI1, PAIP2B, PAQR6, PARP16, PCDHB3, PDE12, PDE6C, PDK1, PICK1, PIM2, PLA2G3, PLCB3, PLCXD1, PPFIA3, PPIP5K1, QTRT1, RAD54L2, RHPN1-AS1, RNF126P1, RNF170, SBNO2,
SDC3, SIRT6, SLC67A1-AS, SOX12, THBS3, THRAP3, TICAM1, TLR5, TRAF2, TRPV1, TUT1, TWSG1, VGF, VPS9D1, WNT1, XAB2, YEATS2, ZBED8, ZBTB48, ZFP69B, ZNF212, ZNF254
